Organism: Homo sapiens
Source: Harmonizome dataset LINCS L1000 CMAP CRISPR Knockout Consensus Signatures
Set type: gene perturbation
Association: gene-gene associations by differential expression of gene A following perturbation of gene B
Measurement: gene expression by L1000 assay

Increased expression (249):
IFI27 S100P CEACAM5 FGF13 KRT7 ADAT1 ISG15 FABP4 CDKN1A MX1 TGFBR3 IFI44L ATF3 EGR2 NTRK2 IFIT1 IFIT3 PTPRN2 IKBKE ZNF652 RNF128 TCN1 S100A10 EEF1A2 CXCL12
CXCL8 MAGEA3 TRIM22 PHLDA1 MT1X NPIPB3 DMD AKAP12 ABCA8 DDX21 MT1F KLF4 PADI2 L1CAM MT2A PTGER4 SYNGR3 IGF2BP3 BHLHE41 AGTR1 MT1H RET TGFBR2 RTN2 SCD5
TENT5A PPARG DNAJC6 GNAI1 IFI16 PHLDA2 DHRS2 FXYD3 AQP3 PROM1 ALDH5A1 MKNK2 PTHLH FHL1 ADH1B CX3CR1 COG7 LCP1 CTSS FABP5 TSPAN1 OAS2 ANXA1 EGR1 AOX1
FEZ1 ELF1 ASS1 RBM34 ZNF721 RNF125 GUSBP3 AQP1 HSPB8 TCIM DKK3 MX2 EDNRB CA2 ATP8B1 TIGAR GUCY2C CRYAB PCSK1 TRMT2B IFI6 CHGB MCL1 SLC12A2 TLE4
PSAP CADM1 PTK2 CEACAM7 ZMAT3 MT1HL1 NEFH HMGCS2 GLIPR1 HOXB7 GAP43 ZNF160 MVP TPK1 ABCG2 C7 SCGB2A1 DDX11 TUBB2B CCNA2 ZNF611 SOX10 MFAP3L DCLK1 OAS1
SLC6A14 SYT1 BCAS1 SSBP2 ANXA2P2 NEBL KCNJ16 ATP10B DOCK10 CLIC5 ARL14 FCGBP ERAP2 SLC2A1 TCTA RGS1 RNASET2 CTTN DLK1 OPTN CARD10 OAS3 FHL2 HSPD1 PLP1
PIP4K2C LGALS3BP SP100 DCHS1 GAREM1 GPX2 TPBG FXYD5 MAGEA12 FLRT3 TMEM255A ADIRF TAC1 SP110 LITAF OPHN1 NCF2 HEY1 TNFSF10 CYP4B1 SRPX PFDN4 DNAJA3 IFI44 TRIM38
MT1G ITGA3 GRB7 PHLDA3 GALNT7 TRIM14 LINC00623 MAGI2 PCDH9 RIPK2 PLA2G2A LRRC37A3 MS4A12 WFDC1 ASAP1 ARPC1B STK10 MT1E BCAP31 CDH3 GTF2H3 GDF15 GPRC5A CALB1 EPB41L4B
GYPC LRRN3 KLF2 ATP8B4 PPP1R9A CYP1A2 TUFT1 PRUNE2 EDN3 TACC1 PLCB4 KLF6 ALCAM HERC6 HSP90AA1 ADAM17 CNR1 LDB3 MTF2 SERPINA5 BFAR NLGN4X RND3 AP1S1 GNA13
TRIM36 TCF7 TFF3 RSAD2 PRR11 BMP7 GPA33 FRY NID1 CD55 MARCHF3 HBEGF COQ10B HLA-F STS SNX10 SCGB2A2 FOSB SPP1 AHR LY75 PDE8B ARFGEF1 RMND1

Decreased expression (249):
ZDHHC6, ALDH2, IMPA2, STEAP1, SPRED2, TMEM106C, NUSAP1, COMP, ITGAE, NPEPL1, TGFB3, VCAM1, MRPL12, ALDH7A1, COL5A1, IGFBP1, AKR7A2, ELOVL5, SLC7A8, LOXL1, RAPSN, GJA1, TPSAB1, BGN, CLGN,
NBL1, GLUL, GLO1, NPY, COL1A2, CXCL13, UBL3, CTSV, RNF167, CXCL9, TBC1D16, LRRC15, TMPRSS4, FASN, MMP11, LRIG1, SMYD3, SPRY1, IDH2, DDAH1, GNA11, KRT16, MIOS, PRUNE1, STXBP2,
GET1, MMP1, UAP1, RACGAP1, CRNN, POLE2, STK26, ZNF395, ANP32E, ZSCAN18, UBE2M, TECR, TCEAL9, NINJ2, NSMF, EML3, PRRC2A, NISCH, FXYD2, ALDH1A2, RXRA, SLC37A4, LRBA, MCM6, RHCG,
PRPF4, CBX6, PAPSS1, IGFBP2, CA12, DEAF1, POLR2L, APMAP, SLURP1, RCAN3, RARRES2, EMP3, NMU, SIRT3, TEX30, CHMP6, AMDHD2, LTF, RPS5, AKR1B1, MZB1, MMP9, LTA4H, PTK7, LSM2,
FLOT1, ARPC1A, SERPINF1, GP1BB, LGALS2, LTBP1, ZDHHC4, MACROH2A2, CDKN3, NPC1, CRLF1, IFT122, ECI2, TSPAN4, EIF4A3, RERE, FCGRT, CRY1, GRK2, ZCCHC14, PTGES2, NSD2, INSIG1, CHKB, LSS,
KIF20A, NAXD, TM7SF2, ACTL6A, ELN, TBCD, MEIS1, GUCY1A1, RPA3, DEGS1, COL16A1, KANK2, STMN1, MORN1, RRAGA, CNN3, RAB13, DCK, TCF15, EFHD1, ACSL4, HSPA2, PEPD, SKIC2, CDK1,
GLI3, PRDX3, MGAM, AKR7A3, G0S2, GNB2, FGFR1, RCHY1, PTP4A3, TRIM28, TARDBP, CYP26B1, TRAPPC4, SPON2, HMGB2, ATP13A3, FBLN1, MBL2, ASPN, JCHAIN, APOA4, LIMD2, ARL8B, SMARCA4, THAP11,
NFIC, GUCY1B1, SKP2, PPP3CB, APPL1, DBP, TNFRSF14, PTK2B, SRC, ATP11B, DOHH, WASF1, CTNNAL1, ZBTB18, CREB1, PPP1R3C, KHK, CHI3L1, FOXK2, CRCT1, SUCLG1, BIRC5, IGHMBP2, GADD45GIP1, KLHDC3,
VKORC1, ZNF205, DGS2, DLGAP4, PGGHG, TTC3, PFKM, DLGAP5, DVL1, PFKL, GNG10, RASA1, PRPF8, CHIC2, CST7, NPLOC4, FADS1, ARMC8, AEBP1, OTUD3, RETN, NVL, COL3A1, IPO9, INTS6,
CCDC85B, NUDT1, FUS, SC5D, MMP14, H1-0, SMCO4, THOC6, PCOLCE, CDH11, PTMS, TNK2, PRKCB, NUDT3, BCAT2, IL1R1, C2, DDX39A, CALML3, GARS1, PLPP3, INHBA, ESPL1, CENPM

Gene list: MFSD13A
major facilitator superfamily domain containing 13A (NCBI Entrez Gene Database, 79847)
Link: https://ncbi.nlm.nih.gov/gene/79847
